# RELA

Organism: Homo sapiens
Source: Harmonizome dataset CM4AI KOLF21J CRISPRi Gene Perturbation Atlas
Set type: gene perturbation
Association: gene-gene perturbation associations by differential expression of gene A following perturbation of gene B
Measurement: gene expression by RNA-seq

v-rel avian reticuloendotheliosis viral oncogene homolog A. NF-kappa-B is a ubiquitous transcription factor involved in several biological processes. It is held in the cytoplasm in an inactive state by specific inhibitors. Upon degradation of the inhibitor, NF-kappa-B moves to the nucleus and activates transcription of specific genes. NF-kappa-B is composed of NFKB1 or NFKB2 bound to either REL, RELA, or RELB. The most abundant form of NF-kappa-B is NFKB1 complexed with the product of this gene, RELA. Four transcript variants encoding different isoforms have been found for this gene. [provided by RefSeq, Sep 2011] (NCBI Entrez Gene Database, 5970)

Increased expression (229):
SCARA3, DUXB, IZUMO3, XAF1, KNG1, PTX3, TMEM176B, FGL2, CD163, DCAF4L1, CELA3A, CHRNG, VTN, ALB, MEP1A, TAS2R5, NTRK2, PIGL, TSSK4, CFHR3, TPBGL, CST11, SLC6A18, SRMS, PCDHB6,
GLYAT, TMEM217, KCNE1, LRRIQ4, SETSIP, ACOT12, MYO1A, UBE2NL, CHRNB3, MAS1, KCNU1, MS4A18, C11orf87, ANKRD34A, HORMAD1, RIMBP2, PCDHGB3, SLC25A41, PTH2, SIGLEC9, BCL7B, RSPO1, SLC23A3, ARSF, ABCA6,
FOXD1, LOC107986837, RAG1, ST6GALNAC2, GPR33, CXCL13, ACER1, FMO2, FOXN4, TMPRSS7, TMPRSS5, ADRB1, ELFN2, CCN3, SMIM38, SPMIP11, SPMIP10, CIMAP1A, CIMIP2C, ADAMTSL4-AS2, MDFIC2, SPAAR, CFAP97D1, CCDC163, DEPP1,
WNT16, ZNF441, TBX3, RNF113B, CATSPER1, MAL, AGT, DSG1, MAGEB3, CLDN9, ARL5C, PRB4, SPDYC, EXOC3L1, TACR3, SPATA22, PARVG, NDP, DLK2, TMEM119, LRRC73, PLEK2, FGFBP1, ARHGAP15, PTH,
CAPN14, PRDM1, PRSS57, HAMP, ERICH4, GRIN1, CEBPE, CDC20B, CDHR4, KLF2, RNASE11, CPA2, HSD17B2, DNAJB13, GNA15, PRSS55, OR1B1, PDCD1, KPNA7, CMTM5, CLP1, PRF1, GPR12, ENDOU, FNDC1,
MAB21L3, VWA3B, OR2F1, PDXK, SERPINB3, SERPINB8, OTP, CHST1, ADAM18, GBX2, SMPD1, TEX28, TEX26, RBBP8NL, CFAP126, CATIP, KLK3, XBP1, BARHL2, CLEC9A, PENK, CTSE, ADGRD2, RGS8, DHX40,
ZNF831, CD177, CLCNKA, FGF10, ITPKA, CACNA2D4, TSKS, ST18, LY6G5C, KRTAP4-1, SGK2, TMPRSS15, PRSS21, ADRA1B, PADI1, ANXA1, TAS2R42, CALD1, AOC1, GHRH, SERHL2, NUTM2A, HES2, SLITRK1, SLC22A7,
PIK3C2G, GPAT2, LST1, FUT3, ALOX15B, FZD1, DBP, CSDC2, ARHGEF7, ATAD3A, SAMD4A, NDUFS6, GGA3, CRIP1, MSH5, TPPP, TSPAN16, PCDHGA12, TES, ZPLD1, PCP4L1, YKT6, FMC1, TULP1, ITCH,
ANGPTL2, DAG1, FBXO10, DOC2B, OBI1, OLFM2, TCTA, TALDO1, CALCB, BMERB1, DNAAF4, CPNE4, IPO5, MYH11, RBM15, TACC3, PTPRM, RIT2, SERPINI2, SLC2A6, CLEC2L, SH3BGR, SHPK, CACNG2, DDX39B,
E2F7, ENO1, PUSL1, TMEM167A

Decreased expression (90):
- GPRASP2 (G protein-coupled receptor associated sorting protein 2)
- AGFG2 (ArfGAP with FG repeats 2)
- RPS20 (ribosomal protein S20)
- SOCS1 (suppressor of cytokine signaling 1)
- MAP6D1 (MAP6 domain containing 1)
- STAT5B (signal transducer and activator of transcription 5B)
- BRWD1 (bromodomain and WD repeat domain containing 1)
- TIPE1 (TNF alpha induced protein 8 like 1)
- UPP2 (uridine phosphorylase 2)
- TSACC (TSSK6 activating cochaperone)
- CFAP221 (cilia and flagella associated protein 221)
- RHOG (ras homolog family member G)
- LCORL (ligand dependent nuclear receptor corepressor like)
- SYT4 (synaptotagmin 4)
- GRIK2 (glutamate ionotropic receptor kainate type subunit 2)
- RAB19 (RAB19, member RAS oncogene family)
- SERF1B (small EDRK-rich factor 1B)
- MYL3 (myosin light chain 3)
- AQP3 (aquaporin 3 (Gill blood group))
- GGA1 (golgi associated, gamma adaptin ear containing, ARF binding protein 1)
- ZNF160 (zinc finger protein 160)
- CPSF3 (cleavage and polyadenylation specific factor 3)
- AIFM3 (AIF family member 3)
- TERB1 (telomere repeat binding bouquet formation protein 1)
- RHEX (regulator of hemoglobinization and erythroid cell expansion)
- H4C14 (H4 clustered histone 14)
- DRC5 (dynein regulatory complex subunit 5)
- CYGB (cytoglobin)
- ATP5MGL (ATP synthase membrane subunit g like)
- RNF227 (ring finger protein 227)
- KISS1R (KISS1 receptor)
- BFSP2 (beaded filament structural protein 2)
- CIMAP2 (ciliary microtubule associated protein 2)
- CRYGN (crystallin gamma N)
- RGPD4 (RANBP2 like and GRIP domain containing 4)
- GNAT2 (G protein subunit alpha transducin 2)
- ANGPT4 (angiopoietin 4)
- TNC (tenascin C)
- MMP19 (matrix metallopeptidase 19)
- DIS3 (DIS3 exosome endoribonuclease and 3'-5' exoribonuclease)
- UPK1B (uroplakin 1B)
- BEAN1 (brain expressed associated with NEDD4 1)
- RBM24 (RNA binding motif protein 24)
- GAGE10 (G antigen 10)
- MYLK4 (myosin light chain kinase family member 4)
- GLYR1 (glyoxylate reductase 1 homolog)
- KLF7 (KLF transcription factor 7)
- SSBP2 (single stranded DNA binding protein 2)
- NUDCD3 (NudC domain containing 3)
- BCL2L11 (BCL2 like 11)
- MICALL2 (MICAL like 2)
- RB1 (RB transcriptional corepressor 1)
- ZC3H6 (zinc finger CCCH-type containing 6)
- BCLAF3 (BCLAF1 and THRAP3 family member 3)
- INPP4B (inositol polyphosphate-4-phosphatase type II B)
- C20orf203 (chromosome 20 open reading frame 203)
- GREB1 (growth regulating estrogen receptor binding 1)
- QDPR (quinoid dihydropteridine reductase)
- PRPF8 (pre-mRNA processing factor 8)
- GPR160 (G protein-coupled receptor 160)
- GFOD1 (Gfo/Idh/MocA-like oxidoreductase domain containing 1)
- SPDYE17 (speedy/RINGO cell cycle regulator family member E17)
- TXNIP (thioredoxin interacting protein)
- SEC31B (SEC31 homolog B, COPII component)
- RABL6 (RAB, member RAS oncogene family like 6)
- GNAI1 (G protein subunit alpha i1)
- DOLPP1 (dolichyldiphosphatase 1)
- LINC02762 (long independently transcribed non-coding RNA 2762)
- PTCHD1 (patched domain containing 1)
- BUB3 (BUB3 mitotic checkpoint protein)
- STXBP6 (syntaxin binding protein 6)
- SCX (scleraxis bHLH transcription factor)
- METTL27 (methyltransferase like 27)
- SMG9 (SMG9 nonsense mediated mRNA decay factor)
- SF3A3 (splicing factor 3a subunit 3)
- PHLDA2 (pleckstrin homology like domain family A member 2)
- BABAM2 (BRISC and BRCA1 A complex member 2)
- SRA1 (steroid receptor RNA activator 1)
- CPLANE1 (ciliogenesis and planar polarity effector complex subunit 1)
- RPS6KA4 (ribosomal protein S6 kinase A4)
- CLCN5 (Cl-/H+ antiporter 5)
- ATXN2 (ataxin 2)
- GPR137C (G protein-coupled receptor 137C)
- HELZ (helicase with zinc finger)
- CRB3 (crumbs cell polarity complex component 3)
- WDR73 (WD repeat domain 73)
- SNX5 (sorting nexin 5)
- ZMIZ2 (zinc finger MIZ-type containing 2)
- SAR1A (secretion associated Ras related GTPase 1A)
- BAG1 (BAG cochaperone 1)
